Organism: Homo sapiens
Source: Harmonizome dataset LINCS L1000 CMAP CRISPR Knockout Consensus Signatures
Set type: gene perturbation
Association: gene-gene associations by differential expression of gene A following perturbation of gene B
Measurement: gene expression by L1000 assay

Increased expression (250):
DIPK1A, SORD, SIRT3, ADM, NTRK2, CXCL14, LEF1, GPRC5A, MEF2C, GJA1, NPY1R, SLC2A3, ASS1, JCHAIN, FAM162A, SLC2A1, ABAT, TMT1A, NELL2, IKBKE, KRT15, COL11A1, HK2, SERPINA1, ABHD6,
ARPP19, MAOA, SMAD3, CTSZ, FRZB, ADK, ADI1, LRP4, SERPINI1, NMRK1, PIP, PKIA, RBM34, OPN3, GREM1, GSTA4, TMEM45A, CTSB, SAT1, LMO3, SERPINE2, DSG3, TG, TFF3, LIPG,
HILPDA, KRT17, EIF1AY, MXRA8, CXCL8, STC2, RPS4Y1, IGFBP6, UCHL3, DNAJB9, ISG20, MRPS30, CA12, XPO7, UAP1, LRRN3, NRN1, POSTN, THY1, KDM5D, S100A10, PHLDA1, IGFBP5, OAS1, PLS3,
FABP1, MMD, SPOCK1, TNC, GGH, CHPT1, ACTC1, ANAPC13, WASHC3, TFF1, ECM1, CHAC1, BANK1, HHEX, MT1X, CD79A, MARCKSL1, DUSP3, CLDND1, ID3, RNF128, FBN2, G0S2, MS4A1, CNN2,
GOLGA8A, MAN2A1, SCGB2A2, KIF2C, EVI2A, TMEM41B, ATP1A2, MKNK2, UNC45A, TSPAN7, NDUFB4, ITGAE, OMG, TSPO, DMTF1, APLNR, RELB, PPBP, TP53TG1, CXCL13, PLEK2, PDE8B, BMAL1, MAFB, MXRA5,
AIM2, SPINK4, VSNL1, DYNLT3, PGGHG, GBP2, GABBR1, TUBB2B, GGPS1, SERPINB5, NAMPT, LGALS3BP, ADAM19, KCNJ16, VEGFC, ARMCX6, SH3BGR, LSM5, NID2, CLEC2D, MYBPC1, DERA, TSHR, BACH1, LINC00623,
IGSF1, TXNDC9, ATG3, COCH, CX3CR1, SH3BGRL3, RPA3, MT1H, SLC30A1, MRPL42, MAF, NIT2, NAT1, IL6ST, ARMCX3, STEAP1, HSD17B4, JAKMIP2, TCL1A, CNTNAP2, FNTA, CYP1A2, SC5D, PDCD10, UBE2E3,
CYRIA, ENO3, DDIT3, OGA, ARAP2, STX12, TUT7, HSD17B6, GSTK1, PLSCR3, PCOLCE, PDCD4, EHD3, SIAH2, MYBL1, FERMT1, RGS4, KRT14, TMEM158, RAB8B, TBX3, SWAP70, VCAN, ACAA2, SPRR1B,
SLC16A1, EFHD1, GSPT2, PTGS2, P2RX5, PPP2R5C, SERP1, IL2RG, THBS4, RAMP3, AUH, CST1, F3, FCMR, PTTG1, ANKS1B, TPST2, ALOX5, RIOK2, MFAP4, GGCT, SCPEP1, DUOX2, ZNF589, ADD3,
KRT6B, NEDD4, CST4, IGFBP4, SLC1A1, TNS3, PRDX1, DNAJC15, SRD5A1, CTSK, TTN, SEC11A, CD99, CD79B, OLFML2A, NUDT11, SERPINB9, OLFM1, MFAP1, CRABP1, IFT25, ANOS1, ZNF107, CCDC90B, MANF

Decreased expression (250):
BLTP2 EMX2 PRR7 MUC16 ASRGL1 LAPTM4B SPON1 RNASE1 PROM1 LYPD1 LGR5 DAPK1 CEBPA CRISP3 ACTN1 AKAP12 CPM CASP10 NPR1 DEFB1 IGFBP2 PRUNE2 GRB7 KLK11 GUCY1A1
GPNMB SMC1A FZD6 WT1 PALMD WWTR1 MEIS2 BCAT2 IL6R CHI3L1 THBS1 UCP2 SCGB2A1 FOLR1 CLU GMPR CYP4B1 SORL1 NFKBIE RASGRP1 FLNA ALDH1A1 KLK8 SST MSLN
LAMP3 CLGN TPPP3 IL1R1 CA2 TPM4 MGLL GUCY1B1 ATP6V1B1 MECOM SPTBN1 DEPP1 KLK6 CLDN10 SLC26A2 AHNAK2 SLC34A2 TRIB2 MEIS1 PTGER4 SLC22A4 MYRF SEZ6L2 EIF5A KAZN
RHOBTB1 ELANE ANXA3 RAB11FIP1 OAT SRC TNFSF10 PSMD3 NRCAM DDX11 AGAP1 FOXC1 DGKZ SCARA3 MREG ALDH1A2 CRIM1 MMP7 SPRY1 C2CD5 UBE2S SOX17 MBL2 FXYD6 PLAGL1
FGFR1 ID4 TRIM28 FJX1 SCGN DRAM1 PLCB1 DPYD REG3A SLC38A6 PODXL KCNK3 NQO1 BHLHE41 PITX3 ADAMTS1 GARS1 MGAM NPR3 KLK5 YBX3 DPP4 PCSK1N TSPAN12 FXYD2
TARP EHF ADAMDEC1 TMEM231 COG7 DLK1 S100A12 SHB MYB ANXA4 TBC1D8 SIK1 PKD2 CBX6 TFEC HNMT ALDH3B2 RAI2 LOC105375355 ADH1B PCGF2 CHST1 NIBAN1 PDPK1 FRY
ENPP2 WFDC2 PAPSS2 BTBD3 TSPYL5 XIC NAA15 TNFAIP2 ETV5 BRD4 CDR2L CDH6 P4HB DZIP1 VARS1 HOXB2 LTBP2 MAP7 AHR CD74 SPAG1 PEG3 AKR1C3 ZNF512B RBMS1
RGL1 KLK7 ATP9A CFAP45 NR2F2 SOSTDC1 NELL1 LAMC1 APLP1 HELLS SFTPC GAREM1 BCL2L1 MEOX2 OBSL1 COL18A1 NCAM1 BCAT1 FLOT2 ABCA3 TLE4 LCP1 ITGA4 NXN TCIM
CUX1 CD34 GRAMD1C UNC13B INAVA IARS2 ARHGAP29 CLIC5 LAMA4 PRMT1 ASCL1 CD1E CHGA PPFIBP1 EDN1 ADGRG6 ST3GAL6 VWF IL15 MFAP5 FRMD4B S100A9 LDLR PRG2 DEFA4
VPS13C HUWE1 ACP2 UBE2M CALHM2 MUC4 RBM38 ZDHHC11 PPP1R15A CALML5 RIMBP2 SLC4A2 SLC3A1 PPP1CB AQP3 CEACAM8 ST18 PUF60 CENPB PTP4A3 DACH1 CHERP ERAL1 SLC44A4 RAD23A

Gene list: KLK3
kallikrein-related peptidase 3. Kallikreins are a subgroup of serine proteases having diverse physiological functions. Growing evidence suggests that many kallikreins are implicated in carcinogenesis and some have potential as novel cancer and other disease biomarkers. This gene is one of the fifteen kallikrein subfamily members located in a cluster on chromosome 19. Its protein product is a protease present in seminal plasma. It is thought to function normally in the liquefaction of seminal coagulum, presumably by hydrolysis of the high molecular mass seminal vesicle protein. Serum level of this protein, called PSA in the clinical setting, is useful in the diagnosis and monitoring of prostatic carcinoma. Alternate splicing of this gene generates several transcript variants encoding different isoforms. [provided by RefSeq, Jul 2008] (NCBI Entrez Gene Database, 354)
Link: https://ncbi.nlm.nih.gov/gene/354
